# GSE158834 10 V 6 PALMITIC ACID HUMAN

Organism: Homo sapiens
Source: Enrichr library RummaGEO DrugPerturbations 2025
Set type: genes differentially expressed after treatment with a drug or compound
Resource: https://rummageo.com/

Up-regulated or higher (1213):
HSPA2, PKIB, ASIC3, TUT1, TMPRSS5, TOP2B, MROH1, KAT2A, SLC7A6, CCDC200, DGKZ, VDAC1, PROB1, CDK11B, KIF18B, NR2F1, UBOX5, GSDMB, TPCN1, GATD1, ZGLP1, PILRB, CALCOCO1, DDX42, DNAJC15,
EGFL8, UBE2K, MIB2, PORCN, CDK11A, RMC1, ZNF730, TECRL, EDIL3, SLC26A1, PPAN-P2RY11, NDUFA1, TPRG1L, CC2D2A, MAGEH1, SAMD11, JMJD4, TCEAL6, CRIP3, MYH14, PTCH1, ZNF493, CDK20, PROSER3, PRICKLE3,
KCNJ10, KNOP1, SYT3, SOWAHB, MAP2K6, CATSPERQ, GPRC5A, JUP, IGFBPL1, DMD, ASB1, MKNK2, BAIAP2, RGL2, ZNF334, LIPH, ASXL2, SAMD9, PLCH2, KIAA1614, QRFPR, TBC1D17, CDK12, ZNF335, PARP9,
PLEKHH2, CRY2, CEP15, RNASEL, ZDHHC8, TESC, KLHL21, PLXNB1, ZNF671, SMARCA1, AKAP1, SIPA1, EGLN2, SLC49A3, BRCA2, HDGF, FUOM, NPEPL1, INPPL1, DNAJB5, ARHGEF16, COL7A1, GDF7, SNAPC4, TBC1D14,
PARK7, NACC2, HLA-E, SUGP2, CDH12, NAGLU, PTOV1, ARPC1B, HLA-F, MCM4, QSOX2, PLEKHG2, BRMS1L, PELI3, OGDHL, SMARCA4, RRS1, PDZD4, SLFN12L, PCMTD1, RCC2, TUBGCP4, TMEM50B, SRSF6, TAOK2,
GGH, ANXA3, TPM2, SRBD1, KLF15, DVL1, KRT15, DONSON, PWP2, MARCHF1, MAPK8IP3, SLC75A1, ANAPC2, PPFIA3, RAPGEFL1, SMC4, BATF3, MIEN1, CLCN7, CLSPN, GPR101, USF3, TBC1D3B, REXO1, TMEM177,
KRABD3, BSDC1, ENTR1, HSPA1A, LMTK1, DAZAP1, SEPTIN6, EML3, GGA3, LPCAT4, APBB1, NIBAN2, LRRC45, NBEAL2, PITPNM1, PRR14, FRMPD4, OCIAD2, RERE, CCDC142, CIAO3, KLHL14, IFIH1, ARL17B, RAI2,
FTSJ1, PIGW, AGAP2, ENTPD6, WDR4, BRD8, FAM219A, MYL5, DCDC2B, IKBKE, RABL6, SLC12A9, SH3BP2, ZC3H13, TCIRG1, DDX5, CENPW, ELL, HAUS5, CA2, PCYT1A, PLCB3, SLC37A2, FBXL8, MMP28,
HOXC8, PMP22, HACD4, TYK2, CADM4, LHFPL5, FCHSD1, IPPK, MRS2, ZNF224, WDR18, TMBIM1, IMPDH1, CFAP157, MECOM, PGP, RAB24, UAP1L1, CARD6, TMCO6, TELO2, MTMR1, RBM47, SRPK3, RAP1GAP2,
PHKG2, AK1, C15orf62, SEMA3C, TCEAL1, UQCRH, HEBP2, VPS9D1, SRSF5, ASXL1, CDC37, IGLON5, PPIC, TMEFF2, FGFR3, FAM193B, POLR3E, PLPPR2, TVP23A, PPP2R2C, SLC25A27, YPEL3, ADAMTSL5, TCF15, MINAR1,
MEF2D, GRIPAP1, MAB21L1, PRDM15, SLC25A28, RAI1, SMPD2, POMT1, SEC14L3, TMEM234, HOXA2, ABRACL, DNAH12, TK1, SKI, CCDC22, SIGIRR, NPR2, HCFC1, ASB16, SELENON, ZFC3H1, STK4, BCCIP, PKD1,
TOX4, RIPPLY3, CLTB, SOD1, DYNLT3, MAP1LC3A, PDE8B, TBKBP1, CRYBA2, ALAS1, NHSL3, SPAG4, TAF1C, FARP1, APOE, MPZL2, RSRP1, PSME4, ARID3A, ZNF275, TRMT2B, LSG1, SLC29A3, PCDHA3, EPM2AIP1,
VPS13A, ZNF28, NDOR1, GLI4, BCLAF3, SERINC2, ABAT, BEX2, GORASP1, PAXBP1, ERGIC1, PROCA1, SIN3B, BTN3A1, CCNL2, IFI35, DHFR, HCCS, STAG3, RBM41, BCKDK, PSMD2, SIM1, QPRT, TRA2A,
TNK2, TRO, RASSF3, CLCN6, HNRNPH2, RARA, SLC4A2, SGCZ, RPGR, GMPPA, SFT2D2, RNPC3, CLASRP, NOC2L, GFUS, NECTIN2, CALML4, COA4, SYNGAP1, GOLGB1, SLC36A1, PXDN, ARHGEF39, TEKTIP1, CD9,
ARRDC1, TMEM205, TRPT1, TTC21A, ANO7, HNRNPA3, ENG, TRIM56, ZNF83, SRSF7, CTBP1, DDX39A, TPCN2, INPP5E, ACTR2, HOXD9, CYP26B1, DDHD2, WDR13, CTSV, ARHGDIA, USB1, CYB5A, SPOCK3, TROAP,
ZNF595, ARFGAP1, DHRS3, STS, UBXN11, IDUA, INO80E, RRP1B, CC2D1B, AMDHD2, NUDT22, MLYCD, ADARB1, SLC26A2, ZNF726, SDF4, GOLGA6L9, JMJD8, TNIK, REXO5, ZNF93, ATP5PF, OTUB1, FGFR1, RAB1B,
PDIA2, SERPINB9, SOX4, PRDM16, COMTD1, SNRPD2, MFN2, CPPED1, CPAP, MCOLN3, PRR22, NSMF, SPACA6, PERM1, GNL3L, PNISR, HECTD3, NPRL3, TEAD2, ZNF514, LMNA, CYBC1, IQSEC1, RPUSD1, BORCS8,
ADGRB1, MAGED4, HCN2, TLE2, SLC29A4, RRBP1, NFATC4, LENG8, TFCP2L1, NPIPB15, HOXD11, ERCC2, SELENBP1, SERPINB1, EHBP1L1, FBXL2, EDC4, CASP8, LAS1L, NISCH, LHX4, MIGA2, CYTH2, ITSN1, KCNIP2,
PPP1R16A, CLSTN1, DBF4B, CBR1, FSCN1, JPH3, AOC2, KLHL24, DUS3L, RIC3, PIGA, ZNF878, DDX39B, FBXL20, ZDHHC11B, DACH1, TUBB4A, GPR157, CFAP298, TRAPPC2L, D2HGDH, LGR4, GPR135, AGAP6, SPIN3,
ZNF608, GRINA, KRTAP19-5, ZMYND10, SLC35E2B, RBM6, MPP3, RELL2, MOB3C, CC2D1A, HNRNPR, FAM174A, AKT1S1, USP7, GDF15, NR3C2, ICMT, CORO6, CHTF18, FZR1, SPG21, CABYR, BARX2, MAPK8IP1, LTB4R2,
LCN12, LRRN2, MCOLN1, POMP, C21orf58, C20orf96, CCDC50, OTUD5, MAVS, ETV4, OTOG, MFGE8, ABHD17A, PDE5A, ANKS1A, HNRNPUL2, SPPL2B, NPTX1, LRP2, FBRS, PXMP4, GINS4, SMAD6, PEX10, PIF1,
MPPE1, ERAP2, SETD1A, SPAG5, JRK, GLIS3, MAST3, GOLIM4, E2F1, ACTN2, SRCIN1, RHD, RHPN1, PPP1R3E, NPHP4, CAV1, TPM1, RPRM, PNN, CNPPD1, CORO1B, ARHGEF26, COL4A6, NEIL1, SPC24,
DNASE1L2, HOXB5, PIGQ, ENTPD7, GK, GLYCTK, FUT3, STK39, GPR137, ALKBH6, POLM, LRRC34, TAGLN2, HOXA11, RBPMS2, NOSTRIN, CDK10, DOK6, ORMDL3, ZNF43, EPB41L3, MDGA1, CTSZ, TFAP2A, PDK2,
TFRC, SLC35B2, LRP3, RBP7, SRXN1, SACK1D, REPIN1, RASGRF2, COPRS, TFE3, ADGRE5, E4F1, DDX46, DCAF16, SLIT2, SPTBN4, CASKIN2, RBFOX3, PARP14, ESRP2, SOX2, CAPN15, DPEP2, FMO4, EOLA1,
H1-2, NOTCH4, MTRF1L, EZH1, MTCH1, KCTD7, ATAT1, MGAT4B, SLC16A2, ZMYND19, TRIM52, IFIT1, EIF5B, LMNB2, POLR2J3, GBA2, ZNF700, NR2F2, FKBP1B, MYADM, MAPK15, ZIK1, C1orf216, RNF44, RNASEH2C,
C6orf132, GPRIN3, INHA, GTPBP2, ACAP3, HYPK, CCDC150, ARHGAP40, PLXNA1, ARHGEF5, KLHDC4, PIGG, ZNF813, DMPK, WIZ, IRF7, CDKN1C, CRABP2, GRIN3B, CRMP1, HSPA1B, SUGP1, UQCRB, CCDC24, TMEM120B,
MAP6, TSPYL4, TSHZ1, CELSR3, DOCK3, ELF4, MALT1, FMN2, SLC2A12, SLC67A1, RIPK4, MBD1, SPINT1, CHCHD7, MIDN, GOLGA8H, TSPAN17, COL1A1, NPDC1, DPYSL4, ATP6V1C1, HAP1, WFS1, UMPS, UBL3,
ERICH5, FBXL16, ABCA7, PAF1, MSL3, KMT2B, EPB41L2, MOGAT1, IRAK1, WNK4, DHX38, XKR8, PRR12, PRSS12, KCNN4, RASSF7, MASP2, ARID5B, NTAN1, SPRED3, ATP5MK, SRSF2, GIPC1, ULK1, KIFC2,
VIPR1, PSPC1, SLC30A3, COX17, ST3GAL5, PPP2R5D, ZNF354B, NRP1, CHMP6, ENGASE, FBF1, SFXN2, SMC3, CD19, ERBB4, CELF5, RAB11A, WRAP73, ADAMTS1, SCNN1D, ATF7IP2, GOLGA8N, CEP89, ABTB1, FRAT2,
ZNRD2, DYRK1B, ARHGAP11B, OTUD3, XRCC2, MXRA8, CREBZF, CTSA, PM20D1, SLC39A6, STXBP2, SMARCD2, BAG3, GPC6, COL4A5, CTNNBIP1, SETD6, CEP44, SLC9A5, SUMO2, DBNL, ANKMY1, PAPSS2, SETD4, MFSD12,
OSCAR, TIMM8B, BMF, PCGF3, MON1B, SLC4A3, SMIM10L2B, MED22, ZSCAN12, NRIP3, HOOK2, SFXN3, ELOVL6, TSLIG3A, TPGS2, TSSK3, SSH3, OBSL1, ERC2, NDST2, SRP14, DGCR8, LETM1, RNF145, TRNT1,
NAALAD2, PLEKHM1, ATG2A, SRC, B2M, RCCD1, FANCA, HSPA4, PPP1R9B, LRRC3, RIPOR1, TPRN, DCAF15, SNRNP70, PKMYT1, TAPBP, DPP3, NR0B1, ZFTRAF1, GVQW3, COL27A1, WASHC2A, SMARCD3, HAPLN3, HSF4,
DAGLA, IGFLR1, HEMK2, H4C15, BAHCC1, HDAC1, UNC5CL, EIF4G3, NRBP2, TRIM21, GMIP, TRABD2A, QRICH1, ZNF491, ANKRD23, GATA2, SMAD2, ITGA2B, SAP30L, WDR55, NHS, LDLRAD4, HBP1, PCDHA2, TTLL3,
SNX8, ADGRB3, HNRNPA2B1, PLEKHG5, KLHL36, PCNT, RAP1GAP, DNASE1, ARHGEF17, RABGGTB, YJEFN3, DHRS11, RNF207, ZNF888, HMGB3, PPRC1, SON, YJU2B, ITPR3, CTNNA1, PRR36, APEH, CLCN2, PRKCD, PAQR6,
GRK6, WDR88, WDR24, CFAP74, GOLGA8B, HID1, SLC2A8, GHDC, POLD4, NDRG4, ADAMTS2, TTC14, SLC4A11, TEPSIN, TRIM3, FAM111B, NMT2, ZNF276, TCF7L2, TRIM46, ZNF440, PNKP, CEP250, TAF5, SIRT6,
NUDT16, TMEM240, SH3GLB2, ZNF333, DOCK8, MICAL1, PIK3C3, CREBRF, MAOA, EPCAM, PSMG4, KHDC4, BTN2A2, MAGEF1, DDX60L, DIPK1B, IGSF9B, LTB4R, CTTN, JMJD7-PLA2G4B, MYPN, KDSR, TMEM201, NADSYN1, DNAH17,
NOL6, ZNF470, CENPC, RASL11A, RARB, DKK3, KIF23, PABIR2, CHST12, ANKZF1, PRP4K, PHKA2, H2BC26, CDK18, HLA-DRB3, LTV1, OPTN, TLE5, SLC26A6, RECQL4, TRAPPC8, HSPA14, BMPER, FCSK, MNT,
RAB5C, RNF128, INPP5J, SQSTM1, LGALS8, ZNF85, POLG2, ATP6V1H, ZMAT2, IDH3B, VPS37C, UBE2E1, CACNG8, LRRC14, HNRNPU, PKN1, EPAS1, GATA6, ZNF367, GOLGA8A, C5orf63, TMF1, KLHL41, SPEG, ADCK5,
LYN, SLC39A10, TUBG1, CEP131, MYSM1, INTS11, SPG7, VARS1, DOC2A, IKBKB, MFAP2, PROS1, RNMT, ZNF441, HLA-C, ZNF433, CAMKV, ZNF525, ZNF793, ANKRD18A, SOX8, ARAP1, GALNT5, LLGL2, MYRF,
FAM229A, CDH4, NADK, PNMA8B, PCDHB2, CPT1B, SYVN1, TNFRSF25, SKIC2, ZNF91, RTKN, TMC1, PPARGC1B, MLKL, IKBKG, C1orf159, SIRT7, BRINP3, PEAR1, BLOC1S3, CTAGE8, BCAN, VPS11, DOK3, FREM1,
CDC42BPG, TBX1, MCM3, RHBDL1, TP53INP2, VWA5A, PRXL2A, SERPINB6, PLPP6, ABCA2, SYTL5, PIGM, HSD3B7, PARP6, PBXIP1, DNAH11, OGFR, MORF4L2, MAPRE2, PYDC1, PANK4, SYT15B, ENKD1, CCDC9B, SPATA31H1,
UBE2Q1, EXOSC7, ANXA11, NDUFB3, IGHMBP2, CPSF1, THNSL2, PABPC1L, OGFOD3, MAPKAPK3, UPRT, NAT10, PGR, SEC31B, MAFK, WWTR1, COLQ, ZBTB7B, NAGPA, NAA40, PHLPP1, GJB7, MTM1, ADAM11, CENPT,
PIDD1, EMILIN2, CMTM6, PCSK4, SPATA24, SBNO2, SLC38A7, TTC34, SLITRK6, PTGR3, MAMLD1, FAM111A, EFR3A, GOLGA4, UBIAD1, ZYX, ZNF701, ACD, GGA2, LY6G5B, TMEM259, PLAAT3, THOP1, NACC1, HDAC10,
TRIM14, VPS18, SLC25A45, BOP1, MATCAP1, SS18, GABBR1, CRLF1, APOBEC3B, TP53I11, ENTPD8, ZNF121, BCLAF1, ROCK1, ZNF563, AP5Z1, TPMT, CCDC69, RHBDF1, DCAF8, LUC7L3, DNAJB2, MAB21L3, HMGA1, MAT2A,
STK36, TUB, DYNLT2, STARD5, S100A13, PWWP3A, TXNL4A, PUDP, RALGDS, ZNF696, NOL8, GALT, EPHA7, PINK1, ARGLU1, NDUFA2, KRT19, GNAT1, NFKBID, PLIN3, LAMB3, ATOSB, WDR45, MED28, FGFRL1,
ATAD3B, RBM3, PBX1, CNDP2, GBGT1, DNAJC11, GNAL, LRRFIP1, GOLGA2, LZTS2, PDP2, ELMO3, ZNF320, GIGYF1, KHDC1, C20orf204, PRPS2, GPATCH4, NUBP2, HEXD, KIFC3, KCNT1, ZNF331, DNPEP, CLCN4,
E2F2, FA2H, NR6A1, TMEM198, TPD52L1, QPCT, FBXL6, CFAP119, OAS3, POLR2H, TJAP1, CHAD, LPAR2, FAM174C, EFHD2, HOXB3, FBXW5, STX4, PGGHG, RFX6, ECHDC2, DYNC1LI2, LAMP1, LIMK1, HLA-DRB1,
TEX15, ATG9A, MAN2C1, LXN, ZNF407, WWP2, EME2, MEIS3, ADA, KLHL5, ISYNA1, WLS, BASP1, GPM6B, RHOT2, POLR1G, OPA3, HLA-DQB2, KLHL17, CHMP1B, SHKBP1, IFFO1, DGKQ, KCNN1, AMH,
CCBE1, GOLGA7B, SMARCA2, EXOC8, MAP4K2, SREK1, PCDH7, EIF4G1, P2RX5, TMSB15B, CYB5R2, MAMDC4, MICALL2

Down-regulated or lower (893):
AKAP10 IRF2BP2 XRCC6 HLTF SLC39A14 MGME1 LRRC40 HHAT DENND5B BHLHE40 TTLL10 MCPH1 FCF1 KCNJ8 CDH19 C12orf57 SLC35D1 PNMA2 RFLNB TRAPPC6B RIN3 ARHGAP20 DCTN6 CCNT1 SLC47A1
NCOA7 GAPDH POLR1A CDK17 ARL6IP1 B3GALNT2 PSD3 WARS1 LBR MAPT TMSB4X ASNS YWHAH ARMCX2 TNKS PSAT1 PITPNA TSR1 FOLH1 TOX3 FGF21 MSH3 CBY1 BRMS1L INSIG1
CAPN2 HIRA BAG5 ZMYM4 IARS1 EDA2R UBE2QL1 PRPSAP2 MRM3 SLC7A1 VSIG2 UCK2 MEF2A LOXL2 PLAGL1 MMAB CALU MGST1 SLC25A37 SCARF2 HMGXB4 SH3BGRL TRIM35 CHST3 BAZ1A
TUSC3 G2E3 RIPK1 PACC1 BMP2 UBE2V2 CCDC25 NFIL3 EFEMP1 CHST2 SPARC GSTP1 TOMM34 PFAS RFTN1 PRMT5 INTS10 ALG6 COL6A2 INKA2 TMEM87A CCNB1IP1 CD99 JAG1 SEC23A
RGS7 ABR GPHN COA8 ADORA2B RPL4 ULBP1 ARF6 COQ6 SARS1 RGPD1 ZC3H14 DDR2 PCYOX1L H3-3B TTC17 CARNMT1 HMGN2 CARS2 MORC4 TBC1D15 CEP128 FOS CNIH3 CYB5R1
TMTC3 TMEM237 DHRS4 EIF4A1 DCLK1 SLC38A1 TM7SF3 GMPR2 SYT1 DPYSL2 RRAD PRELID3B CLIC4 ACOT2 RANGAP1 TOM1L2 TBC1D5 ASS1 ST7L IMMP2L MACO1 ADIPOR2 GNG12 MIPOL1 PRRX1
TMEM254 DCTN4 VAPB AGPAT5 AARS1 LGR5 EPN2 MUSK TRIAP1 CENPV TVP23B NEFM TARS1 TXLNA LEPROTL1 TSPO KIF2C HADH KBTBD11 MAPKAPK5 SNX10 NUDCD3 PRKAB1 ZFX PCP4L1
BTG1 PTGES3 RAB2B TTC19 CDC42EP1 ALKBH5 TMEM209 CAMKK2 NEFL LONRF1 ATP6V1B2 TLCD3A PMAIP1 PCDH17 MTUS1 FAM234B UNC13A COL2A1 PXMP2 PHKB RASEF ELOVL5 S100A9 XPO1 NHLRC1
BBS4 AK4 ABRAXAS1 SLC16A9 RPL41 AEBP2 SFTPA2 PRKAG1 NCOA5 ZNF544 METTL23 MRPL24 EIF2S3 POLR3B RBBP7 RNFT1 ESCO2 GXYLT1 SMARCB1 COQ5 USP1 PBK COLGALT2 SPECC1 MYOM2
AKR1B10 NTN1 PIGH NDRG1 PARVB PHTF2 UNC5D JOSD1 VEZT CAND1 SENP3 DNAJB6 USP11 PMS1 MCL1 ERLIN1 SLC25A6 THOC5 MARS1 DPYSL3 POGLUT3 KDM6A TMPO FXR2 REPS1
CALM1 CINP CRCP RUSF1 ZNF410 FGF13 SNX9 SLC38A2 LGMN SESN2 PSMD5 FZD1 ZCCHC12 BPHL LPGAT1 SELENOF MAPK1IP1L BTBD6 IPO8 OGA SGCD TBCK METTL16 TSFM C2CD5
ETNK1 NCBP3 RHNO1 SCARB2 SLC1A4 CSNK1A1 XPO7 GPBP1L1 RAP1B TXLNG BMAL2 SLC7A11 COPS7A SPON1 CHMP7 MFHAS1 KLHL42 EDEM3 LRRC28 HRK SINHCAF XPOT TIMM22 MPHOSPH9 TMEM132B
CEBPB GRB10 NVL ZNF286A CPSF6 PRKN RABEP1 CDPF1 PYGL FLRT2 SCO1 TSPAN7 ZFR VPS45 PNMA1 PAPOLA THAP10 ORC5 EIF2D MRPL49 CPT1A METTL3 DCAKD PCK2 ZNF559
SENP6 SHMT2 OGDH SHMT1 HGSNAT DPH5 ATF4 NIPAL3 RIMS1 SSX2IP SLC35D2 RPS5 ZNF740 TRIB3 SCD NHSL1 SLC3A2 SCAPER NFKBIA CPNE7 BCL7A LRPPRC EPRS1 MIURF HSPA4L
VLDLR COPS3 MED31 TRIM28 SREBF2 LARS1 NT5C2 RBMX POC1B OSBPL6 FDPS FKBP10 SLC6A8 OS9 BNIP3L ZNF746 CNOT7 SLC43A1 IMMT PPFIA2 ING1 PCCB SOAT1 WDR25 C1GALT1
PRKACB PCNX4 DARS2 PHF5A ANKLE2 USP33 TOB2 SLC39A9 SRR UBE2G1 TMEM168 VASH1 MAGT1 KLF10 CANX TBC1D2B PTGER2 ZNF287 PAFAH1B1 VPS37A HDHD5 CYB5D1 PELP1 DVL2 PINX1
COG5 TOX4 ARB2A ZNF503 USP18 ACTA2 SOX11 SORBS3 XPNPEP3 DPYD RAB39B ATF3 NUMB POLA1 ATPAF2 GOLGA8B RTCA ZNF239 USP5 CZIB MTHFD2 FZD9 ATF6 SULT1A1 LRRN1
FLII TMTC2 CFAP97 CDCA4 CFL2 NPTN CFAP73 AURKB HERPUD1 M6PR RPS4X ZNF329 MATR3 CHSY1 ASCC3 CCDC117 TARBP1 CDC7 ZDHHC2 BNIP3 DEGS1 AFF2 EEFSEC MANBAL MPZL1
ZCCHC8 EML1 TMED10 UXT VRK1 PLD3 PPP2R5E EIF1AX ACO2 PTPN9 TSC22D3 ERI1 HOXC11 INTS9 ANKH ESYT1 DENND2B HIBADH ELP5 MAPK1 SRFBP1 SARAF GAS6 GNPNAT1 DUSP12
ADPGK TUBA1A FAM216A TIMM9 PCM1 POLR3D CYP51A1 SULT4A1 LETMD1 ELAC2 PSEN1 CSGALNACT2 EIF5 TULP3 PDGFRL ALDH5A1 METAP1 TTC33 TWIST2 COX6A1 TTI1 RHOBTB2 TMED2 ZZZ3 G6PC3
GLOD4 ENPEP AJUBA TPD52L2 CDK19 TSPAN9 ADM2 ATL3 SLC33A1 ADAMTS5 CRKL ZNF567 WDR70 HNRNPH3 RPN2 TIMP3 ASAH1 CCNY CLU EIF3D BCAT1 SIAH2 PITPNB ZNF232 FDFT1
FABP5 CDCA2 TATDN3 EIF5AL1 VEGFA MIS12 ACTR10 KCTD9 NCOA3 DESI2 KLHL12 ZNF354C ARIH1 ZNF268 POGK ANAPC5 MPDU1 SPATS2 TRIM9 APOBEC3C ALDH3A2 TMEM106B TTLL1 DDIT3 CD46
MIMS2 NXN PYCR1 IDI1 SH2B3 MCAM EXOC2 GADD45A RPL22L1 VGLL4 LY6G6F ZFAND5 LDHD RGS17 PIP5K1A RPL3 ARHGAP44 DGCR6L COX15 NUDT4 JADE3 GOLPH3 DUSP14 GID8 TNFRSF10A
GCLM PLAT EPHX1 MAP2K4 ARRDC3 MARK3 NT5M CDC27 CHAC1 TCAIM DIS3L RTN1 TMEM263 TMEM268 GARS1 TRIB1 TMEM267 NAP1L1 TIA1 TAX1BP3 DLST NALCN IDH2 KIAA0753 LRRC8D
ZNF664 SHISA2 YY1 ZNF395 RBSN PACSIN2 SLC25A1 PRKAA2 BRD1 XBP1 OXCT1 BIN3 EIF4B ABCB10 UBB FUCA2 FERMT2 BACE1 NKIRAS2 KDM7A DLL4 CTDNEP1 TARS2 LLGL1 BCKDHA
ECH1 SENP1 EIF1 DHCR7 NEK9 SDHA MMP16 PPP2R5A CA12 ZBED3 HMGCS1 CNIH1 PHPT1 KCTD8 SGPL1 CERK VCL RAN EIF3L SUMF2 TTLL12 JUN AP1S2 GHR TMCC3
SLPI PDXP RBMS1 ENTPD4 MECR SLC39A1 SPAG7 PPFIBP1 NELL2 GSKIP CEP83 SYPL1 RUNX1T1 HMGCL C1QBP ARHGEF2 SLC16A1 MPRIP ITGAE CPSF4 HOXB9 ENO2 SLC25A11 TP53 PPP4R3A
WNT9A DIABLO WDR20 PHGDH ZNF274 BCL2L13 MAF YWHAE ACADVL ST13 AGK NLRP4 ZNF30 DHRS2 CRK CDH15 CNOT2 BRI3BP SNX6 FADS2 MAP4K5 TFCP2 UBC SCIN GEMIN4
P4HA1 SLC7A5 AHSA1 ERO1A MOGAT2 SLC1A5 L3MBTL2 LOC102724560 DDX24 CPSF2 TXNRD1 TENM3 SFRP1 FAABTP ZNF26 DGCR2 RNPS1 FUT8 ETFDH DDIT4 HNRNPH1 AKR1A1 SQLE HMGB2 STK40
MTHFD1L TM9SF1 ZNF141 REEP4 MDM2 ZNF644 RPL26 TSEN15 DEAF1 ALDOC ZNF711 TOP3A R3HCC1 TMEM97 EXTL3 WSCD1 NUCKS1 ERG28 RRP7A DNAJB9 DUSP16 SLC7A2 RLIG1 CKS1B TSTD1
OXA1L CARS1 HHIP RAB3C SLC25A21 PRDX3 COX10 ZNF266 TTC5 SDC2 CALCB ATXN10 UNC119B NIBAN1 NBPF15 CYB5R3 UBE2Q2 NECAP1 INA TMBIM6 PCBP2 ITGA4 PRMT2 YEATS4 ATXN7L3B
APEX1 EEF1A1 UNG GTF2H3 SUCO VPS53 CYP2J2 DHX33 FEM1B KANSL2 PPY MSMO1 MYD88 ELP3 CSPG5 KLHL15 PNRC2 SPECC1L NUP88 IFRD1 CDKAL1 HSP90AA1 TXNDC16 LOX GALP
DRG2 CCAR2 ZRANB3 SLC30A1 PSPH PPP2R2A EIF4EBP1 GJA1 RRM2 ZNF134 CCND2 EIF2B2 RIMKLA TMEM106C BACC1 LIPE RXYLT1 BTF3L4 CEBPG BTBD2 CSTF3 KCTD20 ZFAND1 ARFGAP3 URGCP
FAM177A1 STX12 CNTN4 MYC TNFRSF10B KMT5A ARC CDH11 ALDH2 MTMR9 PPP1R12C SLC1A3 DCBLD1 RNF167 RBFOX2 ZNF84 GID4 GPT2 ZNF551 HMOX1 EIF2B3 RALGAPA1 RACGAP1 SMARCD1 ZC3H10
DERL2 EFNB1 DCXR ZSCAN18 SUPT16H EXD2 TRHDE MOAP1 NUP50 NXPH4 USP44 SLC6A9 PLEK2 MFSD11 SLFN11 ID3 PPP1R3B MRPL40 NFS1 YARS1 NUP133 ESYT2 TNFRSF10D ALDH6A1 CSNK1E
ZNF12 SH3BGRL2 SLC6A15 WDHD1 PRDM4 NAA38 NDEL1 ZBTB35 GLUL STC2 ULK2 EIF4EBP2 RANGRF PPP3CC RPLP0 TASOR RNF41 GPAT3

Study: GSE158834
